Organism: Mus musculus
Source: Enrichr library RNAseq Automatic GEO Signatures Mouse
Set type: genes differentially expressed between conditions of a GEO RNA-seq study

Up-regulated or higher (250):
2700099C18Rik, 4930523C07Rik, 5031439G07Rik, 8030474K03Rik, Adamtsl4, Adgra2, Adrm1, Adrm1b, Ager, Agt, Alb, Alox5ap, Alpl, Angptl2, Aplp1, Apob, Apobr, Apoc1, Por, Arl4c, Arrdc4, Ascl1, Atp8b2, B2m, Basp1,
Bcl2l11, Bex1, C1qtnf6, C1rb, C6, Cables2, Camk4, Carmil3, Cblc, Ccndbp1, Cd247, Cd74, Cdan1, Clip2, Clu, Col11a2, Col18a1, Col6a1, Cpm, Cpne1, Cpne7, Crebrf, Creg1, Crisp1, Crlf1,
Csnk1e, Csrp1, Ctxn1, Cxcl15, D630003M21Rik, Dcn, Dlg4, Dmkn, Dnajb4, Dnhd1, Dnm1, Duox2, Edn1, Egfr, Eif4a2, Enpp2, Entpd2, Errfi1, F3, Fam222a, Fcgrt, Fchsd1, Fgb, Fgg, Fgl1,
Frat2, Fzd5, Gabarapl1, Ggt7, Gm12481, Gm13123, Gm20605, Gm28035, Gm38317, Gm44911, Gm4779, Gm6061, Gnas, Gng3, Gpc3, Gpsm3, Gramd2b, Gsta4, Gstm1, H2-DMb1, H2-Q1, H2-Q4, Habp2, Hacd2, Hbp1,
Hcfc1r1, Hp, Hpn, Id2, Ifnar2, Ifnlr1, Igf1, Igflr1, Il2rb, Incenp, Insyn1, Iqcg, Irf2bpl, Irf6, Itih2, Jak3, Kctd15, Kdelr3, Kdm5b, Klf11, Klkb1, Kmt2d, Lama5, Lamb3, Ldb1,
Ldlrap1, Lef1, Lzts2, Madcam1, Maf1, Maged2, Map1lc3a, Map3k14, Map4k2, Mapk12, Mdfi, Meltf, Mex3a, Mid1, Mllt6, Mnt, Mpzl1, Mroh5, Ms4a4d, Mxd4, Nadk2, Ncf4, Nckap5l, Nfkbia, Ninl,
Nr4a1, Nsfl1c, Nsmf, Oga, Oplah, Padi3, Paxbp1, Pdcd4, Pde1a, Pde4b, Pde6c, Pdlim7, Pdzd7, Plcd3, Plxdc1, Pnrc1, Poldip3, Rbp4, Ppp1r3c, Prdm1, Prkcd, Prkd2, Prxl2a, Psd2, Psma7,
Psmb8, Ptges, Ptp4a3, Ptpn14, Ptprq, Pyroxd2, Ralgds, Rasl11a, Rasl11b, Relb, Retreg3, Rhbdl1, Rnase4, Rnf19a, Rps18-ps5, Rps21, Rps7, Rrad, Rtn4r, S100a16, Sav1, Sema6c, Septin1, Serf2, Serpinc1,
Serping1, Sh2d5, Snai1, Socs3, Sord, Spef1, Spns2, Spp2, Sprr1a, Spry1, Ss18l1, Syna, Syngap1, Taf4, Tbx3, Tcea3, Tceal9, Tcim, Tcp11l2, Tead3, Tgm2, Tmc8, Tmem252, Tnfaip3, Tnfrsf13c,
Tnr, Traf1, Tspoap1, Ttll3, Ttr, Txnip, Ube2q2l, Uhrf2, Upk3bl, Vil1, Vldlr, Wdr97, Whamm, Wnk4, Wnt10a, Wnt5a, Wnt6, Xylb, Zfand5, Zfas1, Zfp346, Zfp36l2, Zfp52, Zfp7, Zfp740

Down-regulated or lower (250):
Gm8181, Akr1c18, Arid1b, Xkr9, Gm14434, Vnn3, Cep43, Vmn2r79, Lss, Wipf1, Golm1, Cdh19, Tns1, Usp15, Galnt1, AI607873, Epsti1, Ly9, Eps8, Notch4, Fdps, Capsl, Morc1, Slc4a5, Agmo,
Fbl-ps2, Kcnn4, Gm21985, Vma12, Qki, Slc26a7, Tmtc2, Mpeg1, H2bc4, Pgap1, Aqp5, Mvk, Gphn, Pea15a, Ezr, Ackr3, Slc14a1, Fanci, Ahnak2, Lmo2, Slfn2, C920009B18Rik, Kifc3, Hsd17b12, Smpd3,
Mecom, Ankle1, Dio2, Akt3, Prkca, Uap1l1, Cyp3a13, Tjp3, Myo1d, Rasal2, Col5a2, Hsd17b7, Gpd2, Pak3, Cers3, Sele, Inpp4b, Prl2c2, Adamtsl3, Adgrf5, Arhgap30, St3gal6, Irf7, Itih5, Mlph,
Desi2, Faim2, Hsf3, Cxcl5, Ablim1, Sod3, Gm11331, Lgr5, Aspa, Dynap, Dhrs9, Ttc39b, Tiam1, Aldh1l1, Oas1g, Naaa, Lypd5, Adgre5, Gm773, Rp1, 3830403N18Rik, Nostrin, Ildr2, Smoc1, Dixdc1,
Gbp3, Adh1, Gm13988, Itga1, Cgnl1, Crct1, Tspan8, Dock1, Rgs5, Blnk, Fbxl17, 9130008F23Rik, Gbp7, Vmn2r15, Rassf4, Cd209c, Sprr2h, Gapdh-ps15, Dmd, Spry3, Def8, Pde5a, 4933427I04Rik, Serpinb7, Sox5,
Fcho1, Itgb7, H2bc6, Diaph3, Rhbdd1, P2ry1, Ccl7, Mllt3, H1f2, Dnajb13, Lgals3bp, Selp, Anxa8, Dock9, Echdc1, Ppef1, Sprr2e, Wdfy4, Lipn, Slc26a9, Stxbp6, Acaca, Pard3, Cd28, Olr1,
Lcp1, Serpinb10, Cdh2, Scel, Snx9, Scd1, Galnt15, Nrp2, Arb2a, Nxf3, Xaf1, Magi1, Gm5886, Mrgprf, Ptgs1, Pgm2l1, Slc5a3, Slc38a1, Pdss2, Irf8, Or2y7, Apln, Ankrd1, Vnn1, Atg4d,
Ggta1, Pglyrp3, Slc23a2, Krt80, Lrig1, Diaph2, Tbc1d5, Oas3, Zdhhc14, Fhl1, Bche, Tulp4, Nudt19, Pet117, Arhgap10, Kcnj8, Arhgef3, Ak4, Itgbl1, Ifi209, Ggh, Phf11d, Havcr2, Dennd2d, Gm2012,
Socs2, Gm15109, Ifi44, Bgn, H3c15, Tmlhe, Ca5b, Ttpa, Rab32, Ank2, Isg15, Nsdhl, Oas1a, Btc, Acsl3, Tmprss11e, Klf4, Plin4, Itga6, Runx1, C3ar1, Lrp8, Thsd4, Cd47, Xlr,
Eml1, Synj2, Mgat5, Rhox2d, Gm14756, Tpbg, Slc17a1, Parm1, Exoc4, Ptprg, Mvd, H2bc23, Adam19, Gm15091, Mybpc3, Fmn1, Dera, Gm8113, Col8a1, Lrba, Tnxb, Slc6a6, Igsf5, Mal, Dock5

Gene set: Formaldehyde-Assisted Faire Hexavalent Chromium GSE56636 1
Study: GSE56636
